Gene set: Interferon-β-1b (Betaferon) DB00068 human GSE26104 sample 3343
Species: Homo sapiens
Database: Enrichr library Drug Perturbations from GEO
Study: GSE26104
Set type: genes differentially expressed after treatment with a drug or compound
Resource: http://www.ncbi.nlm.nih.gov/geo/

Up-regulated or higher (370):
ACP2, ACSL3, ADA2, ADAMTSL4, ADAR, ANKLE1, ANKRD22, ANO5, APOBEC3A, APOL3, ASAP2, ATG4C, AXL, B4GALT5, BATF2, BLZF1, BST2, BTBD3, C1QA, C1QB, C1QC, C2, C2CD5, C3AR1, C5AR1,
CA2, CALHM2, CARD6, CASP5, CCL2, CCL8, CCR1, CCR5, CCRL2, CD38, CDC42EP2, CDKN1C, CEACAM1, CEMIP2, CEP19, CHMP5, CHST15, CISH, CKS2, CLEC4F, CLIC2, CMKLR1, CMPK2, CMTR2, CRNKL1,
CSF1R, CTNND1, CTSL, CXCL10, CXCL11, CYP2J2, CYP4F22, CYRIA, DACT1, DCBLD1, DDX60, DDX60L, DEFB1, DHRS9, DHX58, DNAJA1, DNAJB4, DRAP1, DTX3L, DUSP5, DUSP6, E2F6, EGR1, EGR2, EGR3,
EHHADH, EIF2AK2, ELMO1, EMP1, EPB41L3, EPHB2, EPSTI1, ERICH3, ETV7, FAM225A, FANCD2OS, FANCL, FBXO6, FCGR1BP, FCGR1CP, FCGR3B, FFAR2, FGD4, FKBP5, FKBP9, FLJ44896, FMNL2, FOS, FOSB, FOXM1,
FPGT, FPR2, FPR3, FRMD3, GBP1, GBP3, GBP4, GCH1, GCNT1, GK3, GLCE, GLUL, GMPR, GNGT2, GPD2, GRINA, GUCY1A1, H1-0, H2AC11, H2BC21, H2BC9, H3C10, HBA1, HBB, HEG1,
HERC5, HERC6, HES4, HESX1, HINFP, HOXA1, HPSE, HSH2D, HSPA1A, HSPA1B, HSPA6, HSPH1, HTR2B, IFI27, IFI35, IFI44, IFI44L, IFI6, IFIH1, IFIT1, IFIT2, IFIT3, IFIT5, IFITM1, IFITM2,
IFITM3, IL15, IRF2, IRF7, IRF9, ISG15, ISG20, ITPKC, JUP, KCNA3, KCTD14, KCTD21, KDM1B, KDM5A, KIAA1958, KIF11, KIF15, KIR2DL5A, KIR3DL3, KLHDC7B, KMO, LACTB2, LAMP3, LAP3, LGALS3BP,
LGALS9, LHFPL2, LILRA1, LINC00487, LINC00520, LINC00537, LINC00968, LINC01260, LINC02915, LMNB1, LOC100129447, LOC100130744, LOC100190986, LOC100288069, LOC100506831, LOC100507025, LOC100510546, LOC101927027, LOC101927151, LOC101927526, LOC153577, LOC158402, LOC284837, LOC729810, LOC729839,
LRIF1, LY6E, MAFB, MAP3K7CL, MARCHF1, MARCKS, MARCO, MAST1, MASTL, MCOLN1, MCTP1, MED20, MERTK, MINPP1, MLC1, MOV10, MR1, MRPL42, MS4A14, MS4A4A, MT1HL1, MT2A, MX1, MX2, MYOF,
NABP1, NAGK, NAPEPLD, NAT1, NAT8B, NEXN, NFE2, NLRP2, NOBOX, NT5C3A, OAS1, OAS2, OAS3, OASL, P2RX7, P2RY12, P2RY13, PAMR1, PARP12, PARP14, PARP9, PDGFRB, PDK4, PGAP1, PIGM,
PIM1, PIWIL4, PLA2G4A, PLAC8, PLAGL2, PLGLA, PLSCR1, PNPT1, POC1B, PPM1K, PRMT6, PRRG4, PRSS21, PTGS2, PUS7L, RAB10, RAB2B, RAB8A, RABGAP1L, RBBP5, RGL1, RGS18, RIGI, RNASE2, RNF149,
RNF213, RRAS, RRM2, RSAD2, RTP4, SACK1C-AS1, SAMD4A, SAMD9, SAMD9L, SCARB2, SCLT1, SCML1, SCO2, SECTM1, SERPING1, SGMS2, SHC1, SIGLEC1, SLC22A16, SLC27A3, SLC31A2, SLC35A5, SLC35E2A, SLC37A2, SLC6A12,
SLFN12, SLFN5, SMAP2, SMG1, SNORD89, SP110, SPAG1, SPATS2L, SPOP, SPTLC2, SRGAP2C, STARD8, STAT1, STAT2, SUCNR1, SUOX, TAF1A, TCF7L2, TCN2, TDRD7, TFEC, TIFAB, TLR4, TLR7, TM9SF4,
TMED7-TICAM2, TMEM140, TMEM176A, TMEM255A, TMEM45A, TMEM60, TNFSF10, TNFSF13B, TNNT1, TOP1, TOR1B, TRANK1, TRIM21, TRIM22, TRIM5, TRIM6, TRIM6-TRIM34, TRIM69, TRMT1L, TTC7B, TTYH3, TXK, TYMP, UBE2L6, USP18,
UTRN, VDR, VSIG10L, WARS1, WDCP, WDR47, XAF1, ZBP1, ZC3H18, ZCCHC2, ZNF200, ZNF22-AS1, ZNF283, ZNF354B, ZNF436, ZNF703, ZNF717, ZNF813, ZNFX1, ZNG1F

Down-regulated or lower (230):
FAM216A, EIF3CL, CCL3, FCRL3, VMO1, TMEM220, LAMTOR2, LOC100287628, NDUFAF2, GGTA1P, DUSP4, KLHDC2, SLC9A3-OT1, RPS14P3, MS4A1, FAM228B, EPB41L4A-AS1, CXCL8, RPLP0P6, ATP2B1-AS1, KANSL1-AS1, LRFN1, LOC100286909, FLJ13773, LOC285181,
DDX43, CCNB1IP1, SNHG8, BOLA2B, TRBV7-3, GPR15, ZDHHC11, PRKRA, CERNA1, CCL20, C12orf57, DANCR, HMGN3, ACYP2, SNRPF, ITGAE, TMA7, CD19, CDR2, ID3, TPRG1, LOC728903, SNORD104, RPL36, RPL23AP82,
OLA1, ADPRM, BLOC1S4, AHRR, SNHG9, ANAPC15, RAB4A, MRPL1, SAMSN1, DNLZ, MYL5, TMEM256, NUDT19, TMEM117, EDF1, FOLR3, SNTA1, COCH, LINC00623, ZBTB25, EIF4B, SOD2, GZMK, TOMM7, RPL36A,
ABCA11P, LOC101928307, LOC100129361, SELENOM, PPP1R13B, CMTM2, GPR34, KISS1R, JUN, ZNF786, ARL16, SUSD4, SLC38A3, QARS, CGRRF1, P2RX5, MZT2A, LINC00869, EIF3L, ATP5ME, GPR160, MGAM, CEP131, LOC100505729, SNHG7,
SIGLEC17P, CFAP36, PROK2, RPH3A, MIAT, IGFBP3, DPCD, TRIML2, LOC100506266, ITGB3BP, IQCF2, GYPC, IK, RPL37A, MRC1, FBL, KRT10, VCAM1, LOC338620, EEF2, RACK1, ZNF256, CD1E, TOX2, ELOVL4,
TNFAIP3, LOC100509558, SKAP1, VAX2, BABAM2-AS1, TAFA1, LINC00920, SNORA21, LOC100128002, BAG3, PDCD5, RPL29, EEF1B2, LOC439911, MRPS6, CCL4, CD1C, DOK7, ROMO1, COXFA4L3, MXI1, LOC100288781, ST8SIA1, PKIG, P3H4,
LOC286367, DUSP2, RUBCNL, CRIP1, CATSPER1, SNHG5, AKR1B1, RPL11, CLEC3B, LOC100506948, PFDN5, CYP27A1, XAB2, SNORA28, A1BG, PTPMT1, CCR4, MREG, CXCL3, VCF2, LOC100505697, ICAM3, VSIG4, USE1, MAN2B2,
SNRPD2, FCER1A, PITPNA-AS1, SEC61G, IL23A, SCARNA15, IMMP1L, UXT, LOC100507286, RPL18AP3, IL1A, LOC643733, WLS, HINT1, SWI5, ZFAS1, FXYD5, INHBB, CXCL1, SBDS, EIF2D, ZNF600, SERPINF1, OPRD1, PTRHD1,
PNOC, CRIP2, FCGR2B, TOMM20, RPS15A, RPL38, C2orf76, S100A12, TCEAL2, SNHG19, LOC642361, KBTBD3, NOPCHAP1, TNFRSF10C, GADD45B, ETHE1, TENT5C, FAM30A, KLRB1, OTUD6B-AS1, BMPR1A, LINC00926, CBR3, HLA-DPB2, RPS5,
TBC1D21, BEX5, SNHG1, GPR183, CLEC10A
